Organism: Homo sapiens
Source: Enrichr library LINCS L1000 Chem Pert
Set type: genes differentially expressed after treatment with a drug or compound
Resource: https://clue.io/

Up-regulated or higher (119):
NECTIN3 MXI1 CCNG2 TSC22D3 AZGP1 OPHN1 EVL ELF3 WFDC2 RBP1 CFI CES1 CTDSP2 CAST HBP1 RPL28 IGFBP3 NRCAM RPL31 CP TMOD1 ABCG1 AKR1C3 CAMLG FOXN3
SELENBP1 CD14 MKRN1 MAFB NSA2 CD163 H2AC6 GATA6 IER5 CST1 FCGBP POLR1D NOP53 AGAP1 SERPINA5 NRN1 ERBB2 BTN3A2 RESF1 ERBB3 ST6GALNAC2 SPRY2 CX3CR1 PDLIM5 KLHL24
NUPR1 MTMR11 APOC1 MET TRIM44 RBPMS PNRC1 PAEP ATP9A TSPAN7 RALGDS SULT1A1 FBN2 ERBB4 SPATA20 LETMD1 CLDN3 GTPBP8 C1QA KCNMA1 GPNMB WASL PLAAT4 PHYH GRN
CDK5RAP3 APOE TOX HMOX1 ALDH3A1 FXR1 GNG11 MAP2K5 RPS11 WNT5A AMIGO2 EPCAM ZNF277 HSD17B11 FCGR1BP FOXO4 KDM3A HEY1 TFPI2 CD44 PTN ACKR3 PGGHG RPL38 TNFAIP2
NEAT1 RGS10 LOC100505650 STXBP1 RPS4Y1 TNFSF10 SNHG32 ITM2A AKT3 KIZ FNBP1 H2BC5 C1QB PKIG PAN2 NEBL RHOBTB3 EGR1 CLDN4

Down-regulated or lower (99):
- PNP (purine nucleoside phosphorylase)
- USP7 (ubiquitin specific peptidase 7)
- PPIF (peptidylprolyl isomerase F)
- ATAD2 (ATPase family AAA domain containing 2)
- BRCA1 (BRCA1 DNA repair associated)
- FEN1 (flap structure-specific endonuclease 1)
- CA2 (carbonic anhydrase 2)
- ACAT2 (acetyl-CoA acetyltransferase 2)
- TK1 (thymidine kinase 1)
- ENO1 (enolase 1)
- MCM10 (minichromosome maintenance 10 replication initiation factor)
- HSPA8 (heat shock protein family A (Hsp70) member 8)
- JPT1 (Jupiter microtubule associated homolog 1)
- GPM6B (glycoprotein M6B)
- MCM4 (minichromosome maintenance complex component 4)
- FAS (Fas cell surface death receptor)
- MELK (maternal embryonic leucine zipper kinase)
- GOLT1B (golgi transport 1B)
- CCNE2 (cyclin E2)
- EREG (epiregulin)
- TFRC (transferrin receptor)
- MRPL12 (mitochondrial ribosomal protein L12)
- P4HB (prolyl 4-hydroxylase subunit beta)
- TSPYL5 (TSPY like 5)
- NME1 (NME/NM23 nucleoside diphosphate kinase 1)
- BID (BH3 interacting domain death agonist)
- GINS1 (GINS complex subunit 1)
- SLC7A5 (solute carrier family 7 member 5)
- ATP1B1 (ATPase Na+/K+ transporting subunit beta 1)
- ACLY (ATP citrate lyase)
- MYBL2 (MYB proto-oncogene like 2)
- PCNA (proliferating cell nuclear antigen)
- KLHL21 (kelch like family member 21)
- MRTO4 (MRT4 homolog, ribosome maturation factor)
- GINS2 (GINS complex subunit 2)
- SSR1 (signal sequence receptor subunit 1)
- CDC25A (cell division cycle 25A)
- RRM2 (ribonucleotide reductase regulatory subunit M2)
- RANBP1 (RAN binding protein 1)
- ALDOB (aldolase, fructose-bisphosphate B)
- DNAJC9 (DnaJ heat shock protein family (Hsp40) member C9)
- CDC6 (cell division cycle 6)
- LOXL1 (lysyl oxidase like 1)
- TUBG1 (tubulin gamma 1)
- ICMT (isoprenylcysteine carboxyl methyltransferase)
- MCM5 (minichromosome maintenance complex component 5)
- POLE2 (DNA polymerase epsilon 2, accessory subunit)
- FKBP14 (FKBP prolyl isomerase 14)
- MAGED1 (MAGE family member D1)
- PGK1 (phosphoglycerate kinase 1)
- JAG1 (jagged canonical Notch ligand 1)
- STRA13
- EIF1AX (eukaryotic translation initiation factor 1A X-linked)
- CDK2AP1 (cyclin dependent kinase 2 associated protein 1)
- IDE (insulin degrading enzyme)
- PYCR1 (pyrroline-5-carboxylate reductase 1)
- CDC42 (cell division cycle 42)
- CXCL8 (C-X-C motif chemokine ligand 8)
- TFDP1 (transcription factor Dp-1)
- RFC3 (replication factor C subunit 3)
- PKM (pyruvate kinase M1/2)
- TUBB6 (tubulin beta 6 class V)
- TMEM45A (transmembrane protein 45A)
- TUBA4A (tubulin alpha 4a)
- HOPX (HOP homeobox)
- TIMELESS (timeless circadian regulator)
- DTL (denticleless E3 ubiquitin protein ligase adapter)
- IMPA2 (inositol monophosphatase 2)
- CDK2 (cyclin dependent kinase 2)
- SRM (spermidine synthase)
- CD320 (CD320 molecule)
- HSPH1 (heat shock protein family H (Hsp110) member 1)
- FABP5 (fatty acid binding protein 5)
- CXCL14 (C-X-C motif chemokine ligand 14)
- DCXR (dicarbonyl and L-xylulose reductase)
- SMC1A (structural maintenance of chromosomes 1A)
- LRRC59 (leucine rich repeat containing 59)
- STAT1 (signal transducer and activator of transcription 1)
- S100A7 (S100 calcium binding protein A7)
- ATP1B3 (ATPase Na+/K+ transporting subunit beta 3)
- ACOT7 (acyl-CoA thioesterase 7)
- EBP (EBP cholestenol delta-isomerase)
- LSP1 (lymphocyte specific protein 1)
- FASN (fatty acid synthase)
- CYCS (cytochrome c, somatic)
- TUBB2A (tubulin beta 2A class IIa)
- PAICS (phosphoribosylaminoimidazole carboxylase and phosphoribosylaminoimidazolesuccinocarboxamide synthase)
- CD36 (CD36 molecule (CD36 blood group))
- GLIPR1 (GLI pathogenesis related 1)
- FGFR2 (fibroblast growth factor receptor 2)
- CREB1 (cAMP responsive element binding protein 1)
- FKBP11 (FKBP prolyl isomerase 11)
- SLBP (stem-loop histone mRNA binding protein)
- PTGER3 (prostaglandin E receptor 3)
- MCM6 (minichromosome maintenance complex component 6)
- CCND3 (cyclin D3)
- FAH (fumarylacetoacetate hydrolase)
- S100A8 (S100 calcium binding protein A8)
- AK2 (adenylate kinase 2)

Gene set: LJP006 MCF7 24H-AZD-8055-3.33
